Organism: Homo sapiens
Source: Harmonizome dataset CMAP Signatures of Differentially Expressed Genes for Small Molecules
Set type: small molecule perturbation
Association: gene-small molecule associations by differential expression of gene following small molecule perturbation
Measurement: gene expression by microarray

Increased expression (99):
- ALOX12 (arachidonate 12-lipoxygenase, 12S type)
- ALOX5AP (arachidonate 5-lipoxygenase activating protein)
- AQP7 (aquaporin 7)
- ARHGDIB (Rho GDP dissociation inhibitor beta)
- ARHGEF11 (Rho guanine nucleotide exchange factor 11)
- ARID5A (AT-rich interaction domain 5A)
- ARL3 (ARF like GTPase 3)
- ASIC1 (acid sensing ion channel subunit 1)
- ATPAF2 (ATP synthase mitochondrial F1 complex assembly factor 2)
- BTRC (beta-transducin repeat containing E3 ubiquitin protein ligase)
- C3orf18 (chromosome 3 open reading frame 18)
- CAMK4 (calcium/calmodulin dependent protein kinase IV)
- CASP1 (caspase 1)
- CBLIF (cobalamin binding intrinsic factor)
- CCDC33 (coiled-coil domain containing 33)
- CCL5 (C-C motif chemokine ligand 5)
- CLEC2B (C-type lectin domain family 2 member B)
- CRMP1 (collapsin response mediator protein 1)
- CXCL8 (C-X-C motif chemokine ligand 8)
- CYP2C9 (cytochrome P450 family 2 subfamily C member 9)
- DCBLD2 (discoidin, CUB and LCCL domain containing 2)
- DDX25 (DEAD-box helicase 25)
- DLC1 (DLC1 Rho GTPase activating protein)
- ELANE (elastase, neutrophil expressed)
- EPB41L4A (erythrocyte membrane protein band 4.1 like 4A)
- EPX (eosinophil peroxidase)
- ETV5 (ETS variant transcription factor 5)
- FGF22 (fibroblast growth factor 22)
- FH (fumarate hydratase)
- FKBP10 (FKBP prolyl isomerase 10)
- FRY (FRY microtubule binding protein)
- FYB1 (FYN binding protein 1)
- GPC1 (glypican 1)
- GPR15 (G protein-coupled receptor 15)
- GPX1 (glutathione peroxidase 1)
- GRK5 (G protein-coupled receptor kinase 5)
- GRM8 (glutamate metabotropic receptor 8)
- GRPR (gastrin releasing peptide receptor)
- GSTA1 (glutathione S-transferase alpha 1)
- H2AC15 (H2A clustered histone 15)
- HCK (HCK proto-oncogene, Src family tyrosine kinase)
- HCLS1 (hematopoietic cell-specific Lyn substrate 1)
- HFE (homeostatic iron regulator)
- HOMER3 (homer scaffold protein 3)
- HRH4 (histamine receptor H4)
- IFI44 (interferon induced protein 44)
- IGHMBP2 (immunoglobulin mu DNA binding protein 2)
- ING2 (inhibitor of growth family member 2)
- INO80D (INO80 complex subunit D)
- KCND3 (potassium voltage-gated channel subfamily D member 3)
- LAPTM5 (lysosomal protein transmembrane 5)
- LAT2 (linker for activation of T cells family member 2)
- LDHB (lactate dehydrogenase B)
- LMF2 (lipase maturation factor 2)
- LST1 (leukocyte specific transcript 1)
- LYZ (lysozyme)
- MICAL2 (microtubule associated monooxygenase, calponin and LIM domain containing 2)
- MMP3 (matrix metallopeptidase 3)
- MPO (myeloperoxidase)
- MS4A3 (membrane spanning 4-domains A3)
- MSN (moesin)
- MSR1 (macrophage scavenger receptor 1)
- NMT2 (N-myristoyltransferase 2)
- NOL10 (nucleolar protein 10)
- NPPA (natriuretic peptide A)
- NRN1 (neuritin 1)
- NT5M (5',3'-nucleotidase, mitochondrial)
- OR2F1 (olfactory receptor family 2 subfamily F member 1)
- P2RX6 (purinergic receptor P2X 6)
- PAX8 (paired box 8)
- PCDHB6 (protocadherin beta 6)
- PCYT1B (phosphate cytidylyltransferase 1B, choline)
- PDE11A (phosphodiesterase 11A)
- PECAM1 (platelet and endothelial cell adhesion molecule 1)
- PLCB1 (phospholipase C beta 1)
- PRG2 (proteoglycan 2, pro eosinophil major basic protein)
- PRICKLE3 (prickle planar cell polarity protein 3)
- PRTN3 (proteinase 3)
- PSD3 (pleckstrin and Sec7 domain containing 3)
- RAB6A (RAB6A, member RAS oncogene family)
- RAC2 (Rac family small GTPase 2)
- RERE (arginine-glutamic acid dipeptide repeats)
- RTEL1 (regulator of telomere elongation helicase 1)
- S100A8 (S100 calcium binding protein A8)
- SCN2A (sodium voltage-gated channel alpha subunit 2)
- SERPINB2 (serpin family B member 2)
- SPAG8 (sperm associated antigen 8)
- SRGN (serglycin)
- ST6GAL1 (ST6 beta-galactoside alpha-2,6-sialyltransferase 1)
- TAT (tyrosine aminotransferase)
- TFF2 (trefoil factor 2)
- TMEM259 (transmembrane protein 259)
- TPMT (thiopurine S-methyltransferase)
- TRIB2 (tribbles pseudokinase 2)
- TSPOAP1 (TSPO associated protein 1)
- TYMP (thymidine phosphorylase)
- TYROBP (transmembrane immune signaling adaptor TYROBP)
- WIPF1 (WAS/WASL interacting protein family member 1)
- ZNF419 (zinc finger protein 419)

Decreased expression (97):
- ACTG2 (actin gamma 2, smooth muscle)
- ADCY7 (adenylate cyclase 7)
- ADGRG2 (adhesion G protein-coupled receptor G2)
- ADM (adrenomedullin)
- AFAP1 (actin filament associated protein 1)
- ANP32A-IT1 (ANP32A intronic transcript 1)
- BAHCC1 (BAH domain and coiled-coil containing 1)
- BMAL2 (basic helix-loop-helix ARNT like 2)
- C1QTNF3 (C1q and TNF related 3)
- C8ORF60
- CBX8 (chromobox 8)
- CCNK (cyclin K)
- CCT6B (chaperonin containing TCP1 subunit 6B)
- CHAC1 (ChaC glutathione specific gamma-glutamylcyclotransferase 1)
- CNNM1 (cyclin and CBS domain divalent metal cation transport mediator 1)
- CRY2 (cryptochrome circadian regulator 2)
- CYP2R1 (cytochrome P450 family 2 subfamily R member 1)
- DHX35 (DEAH-box helicase 35)
- DNMT3A (DNA methyltransferase 3 alpha)
- DOC2A (double C2 domain alpha)
- DPY19L1P1 (DPY19L1 pseudogene 1)
- ELOA2 (elongin A2)
- ENO2 (enolase 2)
- ENO3 (enolase 3)
- ETS2 (ETS proto-oncogene 2, transcription factor)
- EXOC6B (exocyst complex component 6B)
- FBXO22 (F-box protein 22)
- FBXW4P1 (F-box and WD repeat domain containing 4 pseudogene 1)
- FGF4 (fibroblast growth factor 4)
- FKBP5 (FKBP prolyl isomerase 5)
- GABRA2 (gamma-aminobutyric acid type A receptor subunit alpha2)
- GABRG2 (gamma-aminobutyric acid type A receptor subunit gamma2)
- H2AC16 (H2A clustered histone 16)
- H2BC10 (H2B clustered histone 10)
- HMOX1 (heme oxygenase 1)
- HOXC5 (homeobox C5)
- IDI2-AS1 (IDI2 antisense RNA 1)
- INCENP (inner centromere protein)
- IQSEC2 (IQ motif and Sec7 domain ArfGEF 2)
- ITGA10 (integrin subunit alpha 10)
- KIFC1 (kinesin family member C1)
- KYAT1 (kynurenine aminotransferase 1)
- LINC03124 (long independently transcribed non-coding RNA 3124)
- LLPH (LLP homolog, long-term synaptic facilitation factor)
- LOC257152
- LPAR4 (lysophosphatidic acid receptor 4)
- LRIG1 (leucine rich repeats and immunoglobulin like domains 1)
- MAPK8IP1 (mitogen-activated protein kinase 8 interacting protein 1)
- MBNL3 (muscleblind like splicing regulator 3)
- NDOR1 (NADPH dependent diflavin oxidoreductase 1)
- NEUROD4 (neuronal differentiation 4)
- NLRX1 (NLR family member X1)
- NNAT (neuronatin)
- NPIPB3 (nuclear pore complex interacting protein family member B3)
- NRSN2 (neurensin 2)
- OPA3 (outer mitochondrial membrane lipid metabolism regulator OPA3)
- OPRPN (opiorphin prepropeptide)
- OTUB2 (OTU deubiquitinase, ubiquitin aldehyde binding 2)
- PACS1 (phosphofurin acidic cluster sorting protein 1)
- PGGT1B (protein geranylgeranyltransferase type I subunit beta)
- PHC1 (polyhomeotic homolog 1)
- PIP4K2B (phosphatidylinositol-5-phosphate 4-kinase type 2 beta)
- PITPNM1 (phosphatidylinositol transfer protein membrane associated 1)
- PLD2 (phospholipase D2)
- PPP2R3B (protein phosphatase 2 regulatory subunit B''beta)
- PRELID3A (PRELI domain containing 3A)
- RAB11FIP5 (RAB11 family interacting protein 5)
- RASAL1 (RAS protein activator like 1)
- RASL11B (RAS like family 11 member B)
- RNF121 (ring finger protein 121)
- RNF122 (ring finger protein 122)
- RUNDC3B (RUN domain containing 3B)
- SCGB2A2 (secretoglobin family 2A member 2)
- SCNN1B (sodium channel epithelial 1 subunit beta)
- SLC20A2 (solute carrier family 20 member 2)
- SLC22A14 (solute carrier family 22 member 14)
- SLC35C1 (solute carrier family 35 member C1)
- STARD5 (StAR related lipid transfer domain containing 5)
- STX1A (syntaxin 1A)
- TAB1 (TGF-beta activated kinase 1 (MAP3K7) binding protein 1)
- TAOK1 (TAO kinase 1)
- TCP10L3 (t-complex 10 like 3 (pseudogene))
- THBS3 (thrombospondin 3)
- THNSL1 (threonine synthase like 1)
- TMEM212 (transmembrane protein 212)
- TNS2 (tensin 2)
- TUBA3C (tubulin alpha 3c)
- TUT1 (terminal uridylyl transferase 1, U6 snRNA-specific)
- VASH2 (vasohibin 2)
- VHL (von Hippel-Lindau tumor suppressor)
- WDR62 (WD repeat domain 62)
- WDR76 (WD repeat domain 76)
- WNT10B (Wnt family member 10B)
- ZCWPW1 (zinc finger CW-type and PWWP domain containing 1)
- ZDHHC11 (zDHHC palmitoyltransferase 11)
- ZNF227 (zinc finger protein 227)
- ZNF34 (zinc finger protein 34)

Gene list: antazoline-3173
